LJP008 A375 24H-olaparib-10
Homo sapiens, Enrichr library LINCS L1000 Chem Pert

Set type: genes differentially expressed after treatment with a drug or compound
Resource: https://clue.io/

Up-regulated or higher (51):
ISOC1 CORO1A CEMIP2 RUBCNL GSN CES2 ERBB2 PIGB CSRP1 MEST DUSP4 DDB2 RHOV IRF9 RPS27L AKR1C2 GCLC LBH C14orf132 SESN1 IGHM PPP2R5E AMIGO2 ZMAT3 SIDT2
IGFBP3 S100P TXNIP GALC MICALL1 ANXA4 DEPTOR CYFIP2 GDF15 IGF1R REG1A MDM2 CEMIP TCFL5 DNAJB6 OLFM4 SLC25A14 RNF128 PPIB GADD45A AKR1C3 YBX3 BTG2 CDKN1A TNFRSF10B
TRIM22

Down-regulated or lower (50):
- GJA1 (gap junction protein alpha 1)
- G0S2 (G0/G1 switch 2)
- CDCA3 (cell division cycle associated 3)
- CCT6A (chaperonin containing TCP1 subunit 6A)
- TF (transferrin)
- DKK1 (dickkopf Wnt signaling pathway inhibitor 1)
- TUBB2A (tubulin beta 2A class IIa)
- LPL (lipoprotein lipase)
- ADM (adrenomedullin)
- MAP4K4 (mitogen-activated protein kinase kinase kinase kinase 4)
- GLIPR1 (GLI pathogenesis related 1)
- EMP3 (epithelial membrane protein 3 (MAM blood group))
- RAB2A (RAB2A, member RAS oncogene family)
- TES (testin LIM domain protein)
- TCEAL9 (transcription elongation factor A like 9)
- PDZK1IP1 (PDZK1 interacting protein 1)
- DCN (decorin)
- DNAJB1 (DnaJ heat shock protein family (Hsp40) member B1)
- NEFM (neurofilament medium chain)
- CFB (complement factor B)
- CALD1 (caldesmon 1)
- CLDN8 (claudin 8)
- DACH1 (dachshund family transcription factor 1)
- FGL2 (fibrinogen like 2)
- LSM6 (LSM6 homolog, U6 small nuclear RNA and mRNA degradation associated)
- MAPT (microtubule associated protein tau)
- EFEMP1 (EGF-like fibulin extracellular matrix protein 1)
- RHOBTB3 (Rho related BTB domain containing 3)
- PRKAR2B (protein kinase cAMP-dependent type II regulatory subunit beta)
- CAST (calpastatin)
- LTF (lactotransferrin)
- IGF2BP3 (insulin like growth factor 2 mRNA binding protein 3)
- SAP30 (Sin3A associated protein 30)
- SERPINA3 (serpin family A member 3)
- TENT4A (terminal nucleotidyltransferase 4A)
- SCGB1D2 (secretoglobin family 1D member 2)
- EPHA3 (EPH receptor A3)
- HLA-DQA1 (major histocompatibility complex, class II, DQ alpha 1)
- PLK1 (polo like kinase 1)
- STMN2 (stathmin 2)
- SOD2 (superoxide dismutase 2)
- PDZK1 (PDZ domain containing 1)
- SGCE (sarcoglycan epsilon)
- CLGN (calmegin)
- TPM1 (tropomyosin 1)
- PLIN2 (perilipin 2)
- KIF20A (kinesin family member 20A)
- ELK3 (ETS transcription factor ELK3)
- LUM (lumican)
- NEFH (neurofilament heavy chain)
